# Rimonabant (Hydrochloride)_H4

Organism: Homo sapiens
Source: Harmonizome dataset Tahoe Therapeutics Tahoe 100M Perturbation Atlas
Set type: drug perturbation
Association: gene-drug perturbation associations by differential expression of gene following drug perturbation
Measurement: gene expression by RNA-seq

Rimonabant (Hydrochloride) perturbation in H4 cell line (Tahoe Therapeutics)

Increased expression (100):
- GBE1 (1,4-alpha-glucan branching enzyme 1)
- HSP90AB1 (heat shock protein 90 alpha family class B member 1)
- FAM13A (family with sequence similarity 13 member A)
- HELZ (helicase with zinc finger)
- SDC4 (syndecan 4)
- KCNMA1 (potassium calcium-activated channel subfamily M alpha 1)
- VEGFA (vascular endothelial growth factor A)
- TPM3 (tropomyosin 3)
- TRIO (trio Rho guanine nucleotide exchange factor)
- FNDC3B (fibronectin type III domain containing 3B)
- HNRNPA2B1 (heterogeneous nuclear ribonucleoprotein A2/B1)
- P4HA1 (prolyl 4-hydroxylase subunit alpha 1)
- MYH9 (myosin heavy chain 9)
- HNRNPA1 (heterogeneous nuclear ribonucleoprotein A1)
- INSIG2 (insulin induced gene 2)
- PLOD2 (procollagen-lysine,2-oxoglutarate 5-dioxygenase 2)
- ATP13A3 (ATPase 13A3)
- ANLN (anillin, actin binding protein)
- OGA (O-GlcNAcase)
- RBPJ (recombination signal binding protein for immunoglobulin kappa J region)
- SETD5 (SET domain containing 5)
- UBA6 (ubiquitin like modifier activating enzyme 6)
- DSCAM (DS cell adhesion molecule)
- NAV2 (neuron navigator 2)
- PRELID2 (PRELI domain containing 2)
- SET (SET nuclear proto-oncogene)
- ZNF395 (zinc finger protein 395)
- DGKD (diacylglycerol kinase delta)
- NPM1 (nucleophosmin 1)
- SDK1 (sidekick cell adhesion molecule 1)
- SMAD3 (SMAD family member 3)
- HILPDA (hypoxia inducible lipid droplet associated)
- EYA1 (EYA transcriptional coactivator and phosphatase 1)
- LRRFIP1 (LRR binding FLII interacting protein 1)
- HIVEP2 (HIVEP zinc finger 2)
- COPA (coat protein complex I subunit alpha)
- YEATS2 (YEATS domain containing 2)
- PCBP2 (poly(rC) binding protein 2)
- FNIP1 (folliculin interacting protein 1)
- COL6A3 (collagen type VI alpha 3 chain)
- ERO1A (endoplasmic reticulum oxidoreductase 1 alpha)
- TRA2A (transformer 2 alpha homolog)
- CD109 (CD109 molecule)
- RERE (arginine-glutamic acid dipeptide repeats)
- MAP2K1 (mitogen-activated protein kinase kinase 1)
- USP3 (ubiquitin specific peptidase 3)
- ETS1 (ETS proto-oncogene 1, transcription factor)
- DHX15 (DEAH-box helicase 15)
- FHIP1A (FHF complex subunit HOOK interacting protein 1A)
- FXR1 (FMR1 autosomal homolog 1)
- FAM219A (family with sequence similarity 219 member A)
- PPP1R15A (protein phosphatase 1 regulatory subunit 15A)
- GNPDA1 (glucosamine-6-phosphate deaminase 1)
- NFE2L1 (NFE2 like bZIP transcription factor 1)
- CENPF (centromere protein F)
- EEF1A1 (eukaryotic translation elongation factor 1 alpha 1)
- TOP2A (DNA topoisomerase II alpha)
- NUP58 (nucleoporin 58)
- PICALM (phosphatidylinositol binding clathrin assembly protein)
- ASPH (aspartate beta-hydroxylase)
- CDK19 (cyclin dependent kinase 19)
- KMT2E (lysine methyltransferase 2E (inactive))
- MXI1 (MAX interactor 1, dimerization protein)
- MSN (moesin)
- SLC2A3 (solute carrier family 2 member 3)
- HERC3 (HECT and RLD domain containing E3 ubiquitin protein ligase 3)
- SLC2A1 (solute carrier family 2 member 1)
- COL5A1 (collagen type V alpha 1 chain)
- ARRDC3 (arrestin domain containing 3)
- SFPQ (splicing factor proline and glutamine rich)
- TNIP1 (TNFAIP3 interacting protein 1)
- ZNF292 (zinc finger protein 292)
- HNRNPM (heterogeneous nuclear ribonucleoprotein M)
- CCNL1 (cyclin L1)
- HUWE1 (HECT, UBA and WWE domain containing E3 ubiquitin protein ligase 1)
- ANKRD11 (ankyrin repeat domain 11)
- RRM2 (ribonucleotide reductase regulatory subunit M2)
- JARID2 (jumonji and AT-rich interaction domain containing 2)
- ATP2C1 (ATPase secretory pathway Ca2+ transporting 1)
- SMC4 (structural maintenance of chromosomes 4)
- RNF145 (ring finger protein 145)
- SEC23A (SEC23 homolog A, COPII component)
- POM121 (POM121 transmembrane nucleoporin)
- APP (amyloid beta precursor protein)
- GNAI3 (G protein subunit alpha i3)
- SPAG9 (sperm associated antigen 9)
- MEF2A (myocyte enhancer factor 2A)
- CHD1L (chromodomain helicase DNA binding protein 1 like)
- KCMF1 (potassium channel modulatory factor 1)
- MYL6 (myosin light chain 6)
- XPO1 (exportin 1)
- UBR5 (ubiquitin protein ligase E3 component n-recognin 5)
- KDM6A (lysine demethylase 6A)
- SNX13 (sorting nexin 13)
- DNAJC5 (DnaJ heat shock protein family (Hsp40) member C5)
- TNKS (tankyrase)
- ZNF160 (zinc finger protein 160)
- SEPTIN7 (septin 7)
- MAP4K4 (mitogen-activated protein kinase kinase kinase kinase 4)
- EIF4B (eukaryotic translation initiation factor 4B)

Decreased expression (100):
GAPDH, FTL, TMSB10, MT2A, VIM, IGFBP3, NALF1, HSPA5, FN1, RPLP1, CXCL8, EGR1, RPL35A, LOX, SEMA5A, MT1X, RPS6, RPS19, ZC3HAV1, EXT1, LOC112694756, RPL32, EIF1, RPL34, CD44,
NDRG1, RPL28, HLA-B, SCFD2, MAP1B, RPLP2, GARS1, SLC7A11, RPS13, PDIA3, RACK1, RPS24, TPT1, TXNRD1, RPS23, TUBB, RPLP0, CALM1, RPL12, TNNC1, TIMP1, VDAC1, TENM3, LMAN1, PHF14,
IGF2, OSMR, INHBA, RPS8, RPS5, TPM4, RPL23, PRSS23, HDLBP, RPL31, GNAS, RPS29, RRBP1, FTH1, TTC3, CCND1, EIF2AK1, TXNIP, PTCHD4, RABGEF1, FKBP10, CAVIN1, TGFBI, ZBTB20, ADAMTS6,
PHLDA1, ARF1, CREB5, PXDN, NAV3, SLC38A1, RPL36, TPI1, B2M, RPS11, GOLGB1, LYPD6B, TMEM263, FBXL17, RPL38, CYP1B1, NF1, RPL27A, JAZF1, HSP90B1, SLC38A2, EHBP1, SH3BGRL3, PNRC1, KCNQ5
